Organism: Homo sapiens
Source: Enrichr library LINCS L1000 Chem Pert
Set type: genes differentially expressed after treatment with a drug or compound
Resource: https://clue.io/

Up-regulated or higher (23):
ANGEL2, ANGPT2, ARID4B, ASB4, ATP6V0E1, CTSL, DNMT1, ETF1, FASTKD5, IL16, INTS9, ITGB1BP1, JPT2, KDM4A, LHFPL6, MAPKBP1, MLEC, MRPL15, NCR1, NRXN2, OR10J1, SFRP1, TBC1D1

Down-regulated or lower (29):
ACSBG1 ADPRH AGL AK2 AKR1C1 AKT3 AP3S2 APEH ASMT ASPH ATXN7L1 B3GALT2 BDH2 CASP10 CCL18 CLDN7 CLN5 COPS8 DICER1 DNAJC22 DPM3 DYNC2LI1 EPHA3 FH GTSE1
PPIG PRDX3 STX1A ZNF79

Gene list: CPC009 PC3 24H-BRD-K84770158-10.0
